Set: CA-66-YB17_1uM
Species: Homo sapiens
Database: Harmonizome dataset NIBR DRUG-seq U2OS MoA Box Gene Expression Profiles
Description: Dose=1uM, Flecainide, Nav1.5 (Cardiac/SkMII) Sodium Channel Blockers targeting SCN5A (Novartis, 3356)
Link: https://pubchem.ncbi.nlm.nih.gov/compound/3356
Set type: drug perturbation
Association: gene-drug perturbation associations by differential expression of gene following drug perturbation
Measurement: gene expression by RNA-seq

Increased expression (51):
- MYL2 (myosin light chain 2)
- RPLP2 (ribosomal protein lateral stalk subunit P2)
- SELENOW (selenoprotein W)
- C19orf33 (chromosome 19 open reading frame 33)
- RPL18A (ribosomal protein L18a)
- TNNI3 (troponin I3, cardiac type)
- SCAND1 (SCAN domain containing 1)
- RPL37 (ribosomal protein L37)
- BLVRB (biliverdin reductase B)
- CRYAB (crystallin alpha B)
- HDAC5 (histone deacetylase 5)
- MVP (major vault protein)
- C1orf198 (chromosome 1 open reading frame 198)
- RPS21 (ribosomal protein S21)
- UBB (ubiquitin B)
- RPLP1 (ribosomal protein lateral stalk subunit P1)
- RPS19 (ribosomal protein S19)
- ENAM (enamelin)
- RPL36 (ribosomal protein L36)
- UNCX (UNC homeobox)
- RPS29 (ribosomal protein S29)
- RPL35 (ribosomal protein L35)
- LGALS1 (galectin 1)
- DDAH2 (DDAH family member 2, ADMA-independent)
- VPS28 (VPS28 subunit of ESCRT-I)
- RPL38 (ribosomal protein L38)
- RPS11 (ribosomal protein S11)
- RPL18 (ribosomal protein L18)
- YIF1B (Yip1 interacting factor homolog B, membrane trafficking protein)
- IFITM3 (interferon induced transmembrane protein 3)
- RPL13A (ribosomal protein L13a)
- COX6B1 (cytochrome c oxidase subunit 6B1)
- RPL19 (ribosomal protein L19)
- COX6A1 (cytochrome c oxidase subunit 6A1)
- GUK1 (guanylate kinase 1)
- PTP4A3 (protein tyrosine phosphatase 4A3)
- RPS27 (ribosomal protein S27)
- TMEM160 (transmembrane protein 160)
- BLOC1S1 (biogenesis of lysosomal organelles complex 1 subunit 1)
- RPS26 (ribosomal protein S26)
- TMEM256 (transmembrane protein 256)
- RPL28 (ribosomal protein L28)
- SPCS1 (signal peptidase complex subunit 1)
- FAU (FAU ubiquitin like and ribosomal protein S30 fusion)
- NDUFA3 (NADH:ubiquinone oxidoreductase subunit A3)
- UQCC2 (ubiquinol-cytochrome c reductase complex assembly factor 2)
- PFDN5 (prefoldin subunit 5)
- COX8A (cytochrome c oxidase subunit 8A)
- MRPL24 (mitochondrial ribosomal protein L24)
- RPS9 (ribosomal protein S9)
- RPS10 (ribosomal protein S10)

Decreased expression (15):
- FHL2 (four and a half LIM domains 2)
- LRRC37B (leucine rich repeat containing 37B)
- NDN (necdin, MAGE family member)
- ALDH9A1 (aldehyde dehydrogenase 9 family member A1)
- APMAP (adipocyte plasma membrane associated protein)
- CPA4 (carboxypeptidase A4)
- NFKBIA (NFKB inhibitor alpha)
- ELAVL1 (ELAV like RNA binding protein 1)
- CALU (calumenin)
- UBAP2 (ubiquitin associated protein 2)
- DNAJC5 (DnaJ heat shock protein family (Hsp40) member C5)
- HNRNPAB (heterogeneous nuclear ribonucleoprotein A/B)
- TPM1 (tropomyosin 1)
- SUMO2 (small ubiquitin like modifier 2)
- AFG3L2 (AFG3 like matrix AAA peptidase subunit 2)
